Set: CRCGN011_HEPG2_24H:E10
Species: Homo sapiens
Database: Harmonizome dataset Carcinogenome Chemical Perturbation Carcinogenicity Signatures
Description: dibutyltin diacetate 5.05 um perturbation at 24 h in HEPG2 (Carcinogenome)
Set type: small molecule perturbation
Association: gene-small molecule perturbation associations by differential expression of gene following small molecule perturbation
Measurement: gene expression by L1000 assay

Increased expression (37):
INPP4B, DYNLT3, HMOX1, PNKP, BACE2, PLS1, ABCC5, AMDHD2, PPARG, TREM1, CHN1, MLLT11, ABHD6, LYN, TIAM1, MAST2, JADE2, MAPKAPK5, GPATCH8, MAGEA6, BANK1, MEST, CEBPA, BIRC2, ASCC3,
MAGEA11, SSBP2, PARP2, GFOD1, TSPAN13, EPHA3, BHMT2, CD40, ZNF589, UCK2, PPT1, BZW2

Decreased expression (24):
CCNB2, PPP2R3C, TCFL5, DSG2, KDM3A, FGFR4, DUSP6, RFC2, INPP1, IER3, PPP2R5E, ACOT9, TCEAL4, SLC35F2, OXA1L, KIF14, MVP, MAP2K5, C5, MAN2B2, PIMREG, TOMM34, OIP5, THAP1
